Organism: Homo sapiens
Source: Enrichr library LINCS L1000 Chem Pert
Set type: genes differentially expressed after treatment with a drug or compound
Resource: https://clue.io/

Up-regulated or higher (59):
ANXA4 SLC14A1 TENM1 EGFR SRPX SPOCK1 EIF1AY CD55 KDM5D EPHB2 LGALS3 GPM6A IL20RA ID4 DDX3Y CTSH OLFM4 DUSP4 RNASET2 TCFL5 IRS2 LMOD1 N4BP2L1 GRN FCGBP
DIXDC1 BHLHE41 PEX11A CTSB NPC1 PTN MMP1 SFRP4 LOC100505650 VNN1 DMXL2 C5AR1 ANO1 LGR5 ANGPT1 PLCB4 CFD IGBP1 PTCH1 SEMA4C PLBD1 TLR4 MAP1B CD302 NAMPT
ATP9A BASP1 MME FNBP1 SQSTM1 BCL11A TFPI VAT1 ABCA1

Down-regulated or lower (51):
CD36, LSM5, ZWINT, CXCL9, AQP3, DDIT4, CCL19, GINS1, ENPP2, BIRC5, CNN3, FEN1, NET1, CSTA, PCNA, CDC25A, PARP2, CYCS, USP13, ARPC5L, RRM2, CA2, CCNA2, CCNF, CRABP2,
MKI67, UBE2C, TMPO, TSPAN13, TIMELESS, TUBA4A, CKS1B, CKS2, MYCBP, UBE2S, UAP1, RPA3, H4C3, TK1, HMGCS1, CTPS1, IDI1, CDK1, SMC1A, HAT1, PLK1, DHCR24, KPNA2, PHGDH, EMP2,
EZH2

Gene set: LJP006 HME1 24H-AZD-8055-10
